Bortezomib_SNU-423
Homo sapiens, Harmonizome dataset Tahoe Therapeutics Tahoe 100M Perturbation Atlas

Bortezomib perturbation in SNU-423 cell line (Tahoe Therapeutics)

Set type: drug perturbation
Association: gene-drug perturbation associations by differential expression of gene following drug perturbation
Measurement: gene expression by RNA-seq

Increased expression (100):
HSP90AA1 FN1 SOD2 MYH9 HSPD1 TXNRD1 EEF2 DST DCBLD2 USP9X ATXN1 HUWE1 EXT1 ZFAND3 PHLDB2 DNAJB1 TRIO BIRC6 SPAG9 FNDC3B SBF2 KIF1B MKI67 HSPH1 FRMD5
SPTBN1 UBR2 TNIP1 MAP1B VMP1 OGA ECPAS TUSC3 ANLN PABPC1 HSPA1B PSMD1 PTGES3 HIVEP2 PSMD14 BICC1 FLNA UBQLN1 PTPRK MSN PRKDC UBR3 TGFB2 BAG3 HSPA8
GLS2 DIAPH3 TRIP12 NHS FXR1 CKAP5 CENPF AGTPBP1 TNKS LPP SQSTM1 HNRNPA2B1 TPM3 EDIL3 IGFN1 PPP6R3 CRIM1 SH3RF2 PSME4 NEDD4L VCL XPO1 TSC22D2 KDM6A ABTB2
EEF1A1 VCP SLMAP UBR4 PDE1C NCKAP1 SMAD3 HSPA1A TEAD1 HSPA5 PPP1R15A EXOC6B AHR LRRFIP2 KIAA1217 THOC2 NUP153 FAM219A PSMD11 MAP4 HNRNPA1 ENAH ZSWIM6 NT5C2 TFDP2

Decreased expression (100):
VIM GAPDH AKAP12 HLA-B IER3 IGFBP3 FTL TPT1 MARCKS CD44 TMSB10 AGAP1 HLA-A NDRG1 GRIN2A FTH1 SPARC STC1 MT2A ADM RPS6 IQCJ-SCHIP1 BTG1 COL6A3 PLIN2
CDH13 LDHA TMSB4X ZMYND8 VEGFA RPS8 RPS12 UBB SFRP1 MAGI2 NAMPT ARL4C BASP1 RPL35A ENO1 PGK1 SLC38A1 AFF3 RPL23 GNAS RPS3 RPL37A HMGA2 PDE10A SERPINE1
ABCA1 MMP12 RPS23 TMEM132D EGFR C3 RPS13 IFITM3 RPL9 CTSD BNIP3 UGCG ANKRD1 ITGA3 ACTG1 KCNMA1 RPLP1 B2M HMGA1 ZFP36L1 HSP90B1 RPL11 SDK1 RPS27A HLA-E
GDF15 RND3 EGR1 PNRC1 CLMP RPS24 ENO2 ARFGAP3 RPL38 TPM4 EIF1 FRMPD4 PAPPA PKM RPLP2 HILPDA RPL36A RPS19 COL5A1 PTMA RPL37 SAMD3 P4HB RAI14 RPS29
